LJP005 MCF10A 24H-NVP-AUY922-3.33
Homo sapiens, Enrichr library LINCS L1000 Chem Pert

Set type: genes differentially expressed after treatment with a drug or compound
Resource: https://clue.io/

Up-regulated or higher (169):
ABHD4, ACKR3, ACSF2, ACTMAP, ADIRF, AGR2, AKAP9, APOD, AQP1, ARL6IP5, ATP5MC2, ATP9A, BCAS3, BNIP3L, BTG1, BTG2, C1orf54, C1QB, CA12, CALCOCO1, CARMIL1, CBLB, CCNG2, CCPG1, CD59,
CDIPT, CDKN1A, CEBPA, CFD, CGA, CLEC3B, CLU, COL21A1, COL2A1, CPA3, CRYAB, CST1, CTSF, CX3CL1, CXCL14, CYFIP2, DAG1, DEFB1, DHRS3, DNAJB2, DNASE2, DST, ECHDC2, EFEMP1, EFEMP2,
EFNA1, EIF4B, EPAS1, EPHX1, ERBB2, ERBB3, ERBB4, FBLN1, FBLN2, FBN2, FMO3, FOXO4, FUCA1, FXR1, GABARAPL1, GATA3, GDPD5, GLUL, GOLGB1, GPNMB, GPX3, GPX4, GRN, GSN, GSTM3,
H1-2, H2AC6, H2BC5, HBP1, HEY1, HLA-E, HMGN3, HOOK2, HOXA5, HSPB8, IDS, IFI27, IFI6, IFITM1, IGF1R, IGFBP3, IGFBP5, ISYNA1, KIF2C, KLHL24, KRT19, KRT8, LAMB2, LAMP2, LMBRD1,
LXN, MAF, MAGEA3, MAGEA6, MAGED2, MATN2, MFAP5, MGP, NPIPB3, NR3C1, NUPR1, ORAI3, OS9, P4HTM, PAN2, PBX1, PBXIP1, PCBP2, PDCD4, PIK3R3, PLPP3, PNRC1, PROM1, PROS1, PRSS23,
PSAP, PTN, QPRT, RARRES1, RASGRP1, RBP4, RCN1, RETREG1, ROBO1, RPS27L, RUNX1T1, S100A4, SAT1, SELENBP1, SELENOP, SEMA3B, SKAP2, SOX4, SQSTM1, ST6GAL1, ST6GALNAC2, STC1, SULT1A1, SYNE2, SYNPO,
TFPI, TLE2, TMEM59, TMT1A, TNXB, TRIM22, TRPS1, TSC22D3, TSKU, UBE2H, UCP2, USP9X, VAV3, VWA5A, WDR45, WDTC1, XIST, YPEL5, ZNF91

Down-regulated or lower (133):
ALDH1A3, POLE3, EXOSC2, LBR, PFAS, RRM2, CCNF, TUBB4B, MCM4, IPO5, EZH2, MCM10, MAK16, DUSP5, STEAP1, EMG1, ZWINT, LRP8, BOP1, PDSS1, MALL, GAL, GINS2, PAK1IP1, DKC1,
CDK4, GLIPR1, FGFBP1, SPRY4, YRDC, PHLDA2, SEH1L, S100A2, PSPH, CDC6, PARP2, SLC20A1, SDC1, PRSS3, NAMPT, NOP56, EMP1, MAPKAPK3, SIGMAR1, DTL, LRRC59, PSMG1, NRG1, MYC, ACTN1,
CYCS, PHLDA1, NOLC1, KRT6B, PUS7, AREG, CDCA4, SERPINB2, SLC25A32, RXYLT1, PRPF4, HNRNPAB, NME1, DDX21, TSEN2, RIOX2, EREG, SUB1, ADRB2, PAICS, LEF1, EIF4EBP1, SNAI2, RANBP1, GRPEL1,
SERPINE2, TRIM14, KIF20A, PRKCA, ABCE1, CDC20, IER3, HOPX, LMNB1, UAP1, NXT1, INHBA, NAV3, MCM3, DNAJC9, MCM6, GART, CCND1, NPM3, PNP, CCNA2, CALD1, VRK1, SERPINE1, NOP16,
FEN1, EBNA1BP2, RUVBL1, CTPS1, UPP1, ITGA6, F12, CD24, POLR3G, TMEM38B, TNC, SPON1, POP5, ETV5, DUSP6, ABCF2, F3, LTF, LAP3, CDC25A, TSR1, THBS1, ILF2, RRS1, TNFRSF12A,
NOP2, HMGA2, FOSL1, ODC1, SRM, POLR1G, TMEM158, SRSF7
